Meropenem
Homo sapiens, Enrichr library LINCS L1000 Chem Pert Consensus Sigs

Set type: genes differentially expressed after treatment with a drug or compound
Resource: https://maayanlab.cloud/sigcom-lincs/#/Download

Up-regulated or higher (248):
S100A9 RUNX1T1 CTBP2 TRPS1 CTSK NMRK1 MREG ETV5 PCNA SERPINF1 LSAMP C1QB CAV1 GZMA VPS28 CD93 CD44 TMX4 AHNAK2 DKK2 LRRC15 PIR DPY19L1 LTF ARHGEF6
SUSD5 PDLIM4 ALDH3B2 CST6 DTL SRSF6 TFAP2C C1QA CSPG5 MAP9 MGP IDH2 KRT19 TXLNA CRELD2 LOXL2 SHCBP1 SH2B3 CRISP3 PRR7 ACTA2 CDH11 PDGFRL GGCT GINS3
HTRA1 TSPYL5 PSMC3IP STK10 PYCARD ST6GAL1 MMP10 ASPN NPTXR FAM50B UTP14A TSPAN8 WNT5A COG7 RUNX3 CD81 TTC9 CHST1 TNS3 NUP85 TBC1D31 IL1B NDUFAB1 THY1 NUP93
ANGPT2 FRZB GPR20 ADSL UQCRB ADGRG6 GPR137B C3AR1 MXRA5 OLFM1 COMP TMEM204 COL3A1 COX7A1 TFPT COL21A1 FANCI LRP1B SRPX2 LY6H BHLHE41 LYZ LRIG1 MYH11 TACSTD2
VCAM1 ANO1 LXN SPRR3 IFITM3 DPT PKP1 CCL2 TBC1D4 LSM8 TCN1 KRT5 RPS4Y1 FAM111A COL5A1 CHN1 PLEKHA5 CYC1 RPL39L HNRNPAB PCMTD2 CPA3 PTPRC TRIM14 SCUBE2
CHAC1 ESR1 THBS2 KCNJ16 CBR3 UBR7 NFIB TXNDC9 JAK1 ASPH THBS4 AEBP1 GALNT3 COL11A1 XPO7 LTBP3 EDN3 PFKFB3 CXCL1 PUF60 COL5A2 CDCA4 FABP7 RASSF2 NR2F2
SORD ARHGDIB TOR1A GIMAP6 NVL KRT15 MMP12 CCL4 PLN CSRP2 IGFBP4 EEF1D ISLR FABP5 SNX7 TMED3 POSTN NBL1 NKX2-2 ACD RARRES2 PCDH17 CXCL5 KRT13 GLG1
RRM2 NR0B1 HELLS TYROBP SLC24A3 CLEC2B GPR17 WASF1 C2CD5 TFRC GMNN BLM BACE2 SPARCL1 CXCL8 CXCL14 RGS10 MMP11 COL10A1 SPARC CADPS2 ROBO1 SAMD4A MTFR1 DEFB1
CXADR CCNE2 UBAP2 CDH1 SYNM SSPN ADGRG2 CBFB FGF14 S100A8 CCN2 NPL PTDSS1 GUCY1A1 IGLL1 MBP EMP2 COL15A1 LAPTM4B FCGR3B GREM1 SFRP4 BGN CYTL1 A2M
NDN CYP4B1 MAFB MMRN1 TNFAIP6 RAMP1 SULF1 ANXA3 GZMK IFT27 ICAM2 NOX4 SEMA3A ERG TMEM45A PMCH DDR2 DCHS1 CLIP2 RGS5 CLEC11A CIAPIN1 BARD1

Down-regulated or lower (246):
A1CF, ABCA8, ACAA2, ADAMTS1, ADH1B, ADH5, ADM, AGR2, AGT, AGTR1, AHI1, AHSG, AIM2, AK5, AKR1C3, ALCAM, ALDH2, ALDH3A2, ALDOB, ANO3, ANPEP, AOC1, AOX1, APLP2, APOA1,
APOA2, APOB, APOC3, ARHGEF9, ARPP19, ARPP21, ATP1B3, ATP6V1D, ATP8A1, AUTS2, AZGP1, BACH1, BASP1, BLVRB, BSG, C4BPB, CA12, CA2, CAMK2N1, CARHSP1, CCNB1IP1, CCNI, CCR7, CD1D, CD320,
CD55, CDC25B, CDC42, CDC42EP3, CDK18, CDO1, CGA, CHP1, CHST2, CKB, CLCA1, CNPY3, COG5, COX7A2L, CPB1, CPD, CPS1, CST3, CXCL10, CYBRD1, CYP1A1, CYP2C9, CYP2E1, CYP3A4, CYP3A5,
DACH1, DAPK1, DCLK1, DDIT4, DEFA5, DEFA6, DHRS3, DMBT1, DMD, DNAJB9, DNM1L, DSE, DTX4, EFHD1, EIF1B, EIF5, ELL2, EMX2, ENC1, ENPP2, EPHB2, EXT1, F2RL1, FABP1, FAM3C,
FBXL12, FEZ1, FGFR3, FKBP1B, FLNB, FOLR1, FOSL2, FOXD1, FOXG1, FSD1, FTH1, FZD5, GAB2, GABARAPL1, GATA6, GLIPR1, GLRX, GLUD1, GLUL, GPM6A, GPR37, GPR88, GRIA2, GSTA1, HAL,
HERPUD1, HIC2, HIPK3, HMOX1, HOXB6, HPCA, HS2ST1, ID1, ID2, IFI30, IFIT3, IGFBP2, IGFBP5, IGFBP6, IRF8, ITK, KIF1B, KLF4, KLF9, KLHL2, KYAT3, LAP3, LEF1, LEPR, LGALS2,
LPCAT4, LPL, MAN2A1, MAP7, MAPK6, MICAL2, MME, MPP1, MT1E, MYCL, MYOF, MYRF, NDRG2, NR2F6, NR3C1, NRGN, NTS, NUPR1, OASL, OPTN, ORM1, PCK1, PCP4, PEG10, PER1,
PGGHG, PHYH, PLA2G2A, PLD3, PLEK2, PLIN2, PPA1, PPM1B, PPP2CB, PSAT1, PTX3, QDPR, RAD23B, RAP1GDS1, RASGRP1, RBFOX1, RBKS, RBP4, RGN, RGS2, RHOB, RHOBTB3, RIOK3, RNH1, RPS5,
RPS6KA2, RRS1, SCG5, SCGN, SCNN1A, SEC23A, SERPINA1, SERPINE2, SERTAD2, SGK1, SH3GL3, SH3YL1, SI, SIAH2, SIDT2, SIK1, SIRT3, SLC16A1, SLC1A3, SLC27A2, SMAD4, SNAI2, SOD2, SPTSSA, SRC,
SST, SSX1, ST18, STK26, TAC1, TBX3, TCF4, TGFBR3, TGIF1, TLE4, TPD52L1, TSC22D1, TSPAN7, TUBB2A, TUBB4A, VAPA, VASP, VEGFA, VIPR1, VNN1, ZNF91
